Set: rosiglitazone rattus norvegicus gpl341 skeletal muscle gds3850 chdir
Species: Rattus norvegicus
Database: Enrichr library Drug Perturbations from GEO 2014
Study: GDS3850
Set type: genes differentially expressed after treatment with a drug or compound
Resource: http://www.ncbi.nlm.nih.gov/geo/

Up-regulated or higher (96):
AA892765, Actb, Actg1, Actn3, AI044427, AI600042, Aldoa, Atp2a1, Atp2a2, Atp5f1e, Atp5mg, Atp5po, Ca3, Calm2, Cd36, Ckm, Clu, Cox7b, Csde1, Cycs, Dhrs7c, Dusp1, Egr1, Fasn, Fau,
Fhl1, Fth1, Gapdh, Glul, Gpx1, H3f3b, Hmgb1-ps33, Hspd1, Idh2, Klf2, Ldhb, LOC257642, Cox6b1, Lpl, Masp1, Mgst1, Mpc1, mt-Nd1, mt-Nd3, Mybph, Myh2, Myh7, Myl1, Myl2, Myl3,
Ndufa3, Ndufb5, Ndufv2, Oxct1, Pgam2, Ppp1r3c, Ppp2r5a, Rbp7, Retsat, Rpl11, Rpl19, Rpl31, Rpl32-ps3, Rpl3l, Rpl5, Rpl7, Rplp0, Rps11, Rps15a, Rps16, Rps27a, Rps28, Rps29, Rps3, Rps4x,
Rps6, Scd, Sdha, Sdhb, Smpx, Sod1, Tcea3, Thrsp, Timm23, Tmsb4x, Tnni2, Tnnt3, Tpt1, Ttn, Ubb, Ube2b, Uqcr11, Uqcrfs1, Uqcrh, Ybx3, Zfp36l1

Down-regulated or lower (92):
- Acadl (acyl-CoA dehydrogenase, long chain)
- Atp5pf (ATP synthase peripheral stalk subunit F6)
- Oaz1 (ornithine decarboxylase antizyme 1)
- Pygm (glycogen phosphorylase, muscle associated)
- Nrap (nebulin-related anchoring protein)
- Hbb-b1 (hemoglobin, beta adult major chain)
- Coa5 (cytochrome C oxidase assembly factor 5)
- Nek7 (NIMA-related kinase 7)
- Mb (myoglobin)
- Hspb7 (heat shock protein family B (small) member 7)
- Gnas (GNAS complex locus)
- Tsc22d3 (TSC22 domain family, member 3)
- Col1a2 (collagen type I alpha 2 chain)
- Myl12a (myosin light chain 12A)
- Phkb (phosphorylase kinase regulatory subunit beta)
- Art3 (ADP-ribosyltransferase 3)
- Atp5pb (ATP synthase peripheral stalk-membrane subunit b)
- Synm (synemin)
- Trim63 (tripartite motif containing 63)
- Retreg1 (reticulophagy regulator 1)
- Col1a1 (collagen type I alpha 1 chain)
- Dcn (decorin)
- Mylk2 (myosin light chain kinase 2)
- Pdlim3 (PDZ and LIM domain 3)
- Mybpc2 (myosin binding protein C2)
- AW524563
- Bnip3 (BCL2 interacting protein 3)
- Hspb6 (heat shock protein family B (small) member 6)
- Hbb-bt (hemoglobin, beta adult t chain)
- Gsn (gelsolin)
- Klhl41 (kelch-like family member 41)
- Rbm3 (RNA binding motif protein 3)
- AA799471
- Csrp3 (cysteine and glycine rich protein 3)
- Gpi (glucose-6-phosphate isomerase)
- Eif4a2 (eukaryotic translation initiation factor 4A2)
- Ndrg2 (NDRG family member 2)
- Pkm (pyruvate kinase M1/2)
- Ube2d1 (ubiquitin-conjugating enzyme E2D 1)
- Sqstm1 (sequestosome 1)
- Tnni1 (troponin I1, slow skeletal type)
- AI410099
- Ldb3 (LIM domain binding 3)
- Klf9 (KLF transcription factor 9)
- Tfrc (transferrin receptor)
- Sparc (secreted protein acidic and cysteine rich)
- Pdlim5 (PDZ and LIM domain 5)
- BM390528
- Cox4i1 (cytochrome c oxidase subunit 4i1)
- Col3a1 (collagen type III alpha 1 chain)
- Eif2s2 (eukaryotic translation initiation factor 2 subunit beta)
- Zfand5 (zinc finger AN1-type containing 5)
- Rps8 (ribosomal protein S8)
- Ogdh (oxoglutarate dehydrogenase)
- Pfkm (phosphofructokinase, muscle)
- Itm2b (integral membrane protein 2B)
- Mybpc1 (myosin binding protein C1)
- AI170687
- Hbbl1 (hemoglobin subunit beta like 1)
- Scn4b (sodium voltage-gated channel beta subunit 4)
- Cs (citrate synthase)
- Mgp (matrix Gla protein)
- AI045848
- Pde4dip (phosphodiesterase 4D interacting protein)
- mt-Co1 (cytochrome c oxidase I, mitochondrial)
- Tmod1 (tropomodulin 1)
- Chchd10 (coiled-coil-helix-coiled-coil-helix domain containing 10)
- Vim (vimentin)
- Aqp1 (aquaporin 1)
- Tcp1 (t-complex 1)
- Fbp2 (fructose-bisphosphatase 2)
- Sh3bgr (SH3 domain binding glutamate-rich protein)
- Isca1 (iron-sulfur cluster assembly 1)
- Ryr1 (ryanodine receptor 1)
- Scn1b (sodium voltage-gated channel beta subunit 1)
- Mgst3 (microsomal glutathione S-transferase 3)
- Hspb1 (heat shock protein family B (small) member 1)
- Fabp3 (fatty acid binding protein 3)
- Park7 (Parkinsonism associated deglycase)
- Atp1a2 (ATPase Na+/K+ transporting subunit alpha 2)
- AA848821
- Tpm1 (tropomyosin 1)
- Nexn (nexilin (F actin binding protein))
- Cmya5 (cardiomyopathy associated 5)
- Trdn (triadin)
- Acadm (acyl-CoA dehydrogenase medium chain)
- Dcaf6 (DDB1 and CUL4 associated factor 6)
- Asb2 (ankyrin repeat and SOCS box-containing 2)
- Nptn (neuroplastin)
- Mef2c (myocyte enhancer factor 2C)
- Mss51 (MSS51 mitochondrial translational activator)
- BM384301
